Organism: Homo sapiens
Source: Harmonizome dataset CMAP Signatures of Differentially Expressed Genes for Small Molecules
Set type: small molecule perturbation
Association: gene-small molecule associations by differential expression of gene following small molecule perturbation
Measurement: gene expression by microarray

Increased expression (100):
AAGAB ABCC3 ADAM29 ANKLE2 AP3B2 AQP3 ARHGEF10 C3orf18 CACNB1 CALCR CAMK2B CARTPT CCN6 CD4 CD84 CEACAM5 CFAP69 CLEC2B CMKLR2 CNMD COL7A1 COL8A2 COLGALT2 CREB5 DCSTAMP
DRP2 EDN1 EMP1 FCGR3B FHL1 GABBR2 GBP1 GH1 GM2A GRM8 GUCY1A2 HSF1 IFIT1 IGF1R IGHA1 IGL IL33R IL6R ITPR3 KCNH6 KLF6 KMT2A MAP4K2 MEF2C MEGF8
MIER2 MPL MTHFR MUC6 NCR2 NDUFA2 NFATC1 NTS NUP50 NUP88 OAS1 PAX5 PCDHB12 PDE10A PKD1L1-AS1 PLEKHF1 PML PNPLA3 PODNL1 PRDX2 PRSS12 PSCA PTPN12 PVR RND2
RUNX1 RXRB SCNN1B SERHL2 SERPINB13 SERPINE1 SLC11A1 SPON1 SSX3 STK24 STS SWAP70 SYN3 TAAR5 TCF3 TFEB TM4SF1 TNS1 TP63 TRIM3 TUBBP5 VIP YY2 ZNF384 ZXDB

Decreased expression (99):
FRMD1, FLJ22184, H2AC18, FGF16, SCML2, CAPN15, FSCN3, G6PC2, INKA2, ZNF230, PLA2G1B, CDK20, KRT75, SPINK1, SNCAIP, C1orf54, FBXL7, DPY19L1P1, LOXL3, KLF3, KDM8, BIRC7, SLC3A1, MICAL1, PREX2,
CRY2, TSPAN9, NPY4R, MMP15, TAS2R4, IGSF1, SLC2A6, PAQR4, ZBTB22, MINAR1, CPB2, KANSL1L, NOL12, VASH2, TRIM68, KEL, SNTG1, GNG7, ABCG4, BARX2, N4BP2L2-IT2, ELAVL2, GFI1, AHNAK2, RELB,
BAP1, COPG2IT1, HMOX1, CNTN1, ADGRE1, SNTA1, SELENOP, MTCP1, TMEM158, SUZ12P1, ADORA3, GNAT2, HCG4, MRPL41, AP1S1, DCBLD2, DSPP, RAB3IL1, FFAR2, RAD54L2, ACADS, UNC93B1, RNF32, IFT54, CAMK4,
HDAC11, NKX3-2, DNAI7, LINC00597, CD82, INPP5J, SERPINI1, LIME1, PLAC1, GSTT4, LHX3, ZFHX4, RAB40C, CFAP70, CRYBB2P1, CCDC68, B3GNT4, DDX54, CD53, IL12RB1, KIF13A, H3C7, ZNF16, HCN4

Gene set: amylocaine-4169
